CRCGN014_HEPG2_24H:C08
Homo sapiens, Harmonizome dataset Carcinogenome Chemical Perturbation Carcinogenicity Signatures

n-vinylpyrrolidone-2 39.6 um perturbation at 24 h in HEPG2 (Carcinogenome)

Set type: small molecule perturbation
Association: gene-small molecule perturbation associations by differential expression of gene following small molecule perturbation
Measurement: gene expression by L1000 assay

Increased expression (31):
P4HTM PNKP MAMLD1 GNAI1 CIAO3 PPP1R13B MLLT11 IKBKE BACE2 TIAM1 PRR15L CASP2 DYNLT3 MEF2C HERC6 PFKL ABHD6 HLA-DRA IKZF1 TREM1 MMP1 OPCML MAOB AAR2 EPN2
MDM4 DGKG AGPAT3 ABCC5 APBB1IP EDA2R

Decreased expression (32):
SLC7A5, IARS2, TARBP1, TP53BP2, PCNA, SLC35F2, TLR4, RGS2, ST6GALNAC2, ZMIZ1, ITGB1BP1, HMGCS1, HERPUD1, KDM3A, HSPB1, VAT1, MACF1, CD320, CCNB2, DUSP6, LDHD, CD58, POLR2I, WASHC4, NT5DC2,
RPS4Y1, NRIP1, RPS5, CNDP2, PSMD10, RGS5, ALDH1A1
